Gene list: LJP007 A549 24H-OTSSP167-1.11
Species: Homo sapiens
Database: Enrichr library LINCS L1000 Chem Pert
Set type: genes differentially expressed after treatment with a drug or compound
Resource: https://clue.io/

Up-regulated or higher (72):
A2M, ADH1B, ADIRF, AMFR, ANGPTL2, ANPEP, ASS1, BACE2, BMP2, C1R, C3, CAPG, CD59, CFB, CHI3L1, COL3A1, CPE, CREB3L2, CRYAB, CXCL13, DEPTOR, DUSP2, EFEMP1, EGR1, EGR3,
FABP4, FBLN1, GLUL, H1-2, HS3ST3A1, IDO1, IFITM1, IFITM3, LAMP2, LAMP3, LGALS3BP, LOX, LY96, MAFF, MMP12, MMP9, MXRA5, MXRA7, NDRG1, NGRN, NIBAN1, NR4A2, PLAAT4, PLVAP, POSTN,
PRDX2, SCPEP1, SERPINA1, SERPINE1, SERPING1, SFTPA2, SFTPB, SOD2, SPINT1, SSR4, ST6GALNAC2, STC1, STC2, SULF1, TCTN1, TF, THY1, TIMP3, TTC3, VEGFA, ZNF331, ZNF91

Down-regulated or lower (45):
- PSMD11 (proteasome 26S subunit, non-ATPase 11)
- TSKU (tsukushi, small leucine rich proteoglycan)
- LASP1 (LIM and SH3 protein 1)
- CALML5 (calmodulin like 5)
- CCNA2 (cyclin A2)
- ID2 (inhibitor of DNA binding 2)
- PCNA (proliferating cell nuclear antigen)
- MYO10 (myosin X)
- SYNRG (synergin gamma)
- PBK (PDZ binding kinase)
- AKR1B10 (aldo-keto reductase family 1 member B10)
- CASP7 (caspase 7)
- CXCL5 (C-X-C motif chemokine ligand 5)
- SOX9 (SRY-box transcription factor 9)
- MED1 (mediator complex subunit 1)
- IGFBP4 (insulin like growth factor binding protein 4)
- ALDH3A1 (aldehyde dehydrogenase 3 family member A1)
- NRIP1 (nuclear receptor interacting protein 1)
- GLOD4 (glyoxalase domain containing 4)
- PTPN12 (protein tyrosine phosphatase non-receptor type 12)
- TDG (thymine DNA glycosylase)
- ALDH1A1 (aldehyde dehydrogenase 1 family member A1)
- S100A7 (S100 calcium binding protein A7)
- TNPO1 (transportin 1)
- CEACAM6 (CEA cell adhesion molecule 6)
- MARCKSL1 (MARCKS like 1)
- POLG2 (DNA polymerase gamma 2, accessory subunit)
- DDX52 (DExD-box helicase 52)
- ANXA3 (annexin A3)
- HMGCS1 (3-hydroxy-3-methylglutaryl-CoA synthase 1)
- GLRX (glutaredoxin)
- TRIM16 (tripartite motif containing 16)
- HSPA1A (heat shock protein family A (Hsp70) member 1A)
- CD24 (CD24 molecule)
- BUB3 (BUB3 mitotic checkpoint protein)
- TLE4 (TLE family member 4, transcriptional corepressor)
- RHOB (ras homolog family member B)
- XPO1 (exportin 1)
- UCHL1 (ubiquitin C-terminal hydrolase L1)
- PEG10 (paternally expressed 10)
- KRT10 (keratin 10)
- TLE1 (TLE family member 1, transcriptional corepressor)
- DNAJB1 (DnaJ heat shock protein family (Hsp40) member B1)
- PDS5A (PDS5 cohesin associated factor A)
- PIP4K2B (phosphatidylinositol-5-phosphate 4-kinase type 2 beta)
